Gene list: CPC005 A549 6H-linopirdine dihydrochloride-10.0
Species: Homo sapiens
Database: Enrichr library LINCS L1000 Chem Pert
Set type: genes differentially expressed after treatment with a drug or compound
Resource: https://clue.io/

Up-regulated or higher (27):
MUC1, CWH43, CPNE6, INPP4A, OXA1L, NCAPD2, GHITM, CD80, ADAP1, CA4, DPM3, COPZ2, DHRS2, PRDM16, DIMT1, CPOX, PAGR1, EDEM2, HAVCR1, ARRB2, NOS3, RELB, BBIP1, HDAC6, ADH5,
ASMTL, GPATCH8

Down-regulated or lower (36):
ATG12 CASKIN2 INO80B CYLD GCAT GNL3L CD7 ZNF512B BRCA2 LYRM1 PSME4 ENDOU CSNK1G1 SMAD3 INVS IFT74 ARPC2 APOC4 BCAT2 ARHGEF2 BGN HTR3A CHST3 OSBPL7 XBP1
GYG2 KCNJ12 PHKB CDKN2D BABAM2 ACTL8 ATP6V0C CD47 ASGR2 IL17RC C6orf62
